Organism: Homo sapiens
Source: Harmonizome dataset Carcinogenome Chemical Perturbation Carcinogenicity Signatures
Set type: small molecule perturbation
Association: gene-small molecule perturbation associations by differential expression of gene following small molecule perturbation
Measurement: gene expression by L1000 assay

Increased expression (6):
FGFR4, SLC27A3, PSMF1, EPHB2, DCUN1D4, GNAI1

Decreased expression (7):
- CHMP4B (charged multivesicular body protein 4B)
- RNF167 (ring finger protein 167)
- PCNA (proliferating cell nuclear antigen)
- GDF15 (growth differentiation factor 15)
- CANT1 (calcium activated nucleotidase 1)
- FHL2 (four and a half LIM domains 2)
- TRIB3 (tribbles pseudokinase 3)

Gene set: CRCGN017_MCF10A.TP53.M_24H:K13
acrylamide 100.3 um perturbation at 24 h in MCF10A.TP53.M (Carcinogenome)
